Organism: Homo sapiens
Source: Harmonizome dataset CMAP Signatures of Differentially Expressed Genes for Small Molecules
Set type: small molecule perturbation
Association: gene-small molecule associations by differential expression of gene following small molecule perturbation
Measurement: gene expression by microarray

Increased expression (99):
- ABAT (4-aminobutyrate aminotransferase)
- ABCG1 (ATP binding cassette subfamily G member 1)
- AGTR1 (angiotensin II receptor type 1)
- AQP3 (aquaporin 3 (Gill blood group))
- ARG2 (arginase 2)
- ASMTL (acetylserotonin O-methyltransferase like)
- ATP7A (ATPase copper transporting alpha)
- AVPI1 (arginine vasopressin induced 1)
- BAIAP2 (BAR/IMD domain containing adaptor protein 2)
- BAMBI (BMP and activin membrane bound inhibitor)
- BBC3 (BCL2 binding component 3)
- BCL6 (BCL6 transcription repressor)
- BMAL1 (basic helix-loop-helix ARNT like 1)
- CA5B (carbonic anhydrase 5B)
- CCN2 (cellular communication network factor 2)
- CDC14B (cell division cycle 14B)
- CDC42EP3 (CDC42 effector protein 3)
- CDKN1A (cyclin dependent kinase inhibitor 1A)
- CFAP69 (cilia and flagella associated protein 69)
- CHCHD7 (coiled-coil-helix-coiled-coil-helix domain containing 7)
- COBL (cordon-bleu WH2 repeat protein)
- COL21A1 (collagen type XXI alpha 1 chain)
- CORO1A (coronin 1A)
- CPM (carboxypeptidase M)
- CRISPLD2 (cysteine rich secretory protein LCCL domain containing 2)
- CTH (cystathionine gamma-lyase)
- CXADR (CXADR cell adhesion molecule)
- CXCR4 (C-X-C motif chemokine receptor 4)
- DHRS2 (dehydrogenase/reductase 2)
- DIPK1A (divergent protein kinase domain 1A)
- DNAJC12 (DnaJ heat shock protein family (Hsp40) member C12)
- DNAJC6 (DnaJ heat shock protein family (Hsp40) member C6)
- DOP1A (DOP1 leucine zipper like protein A)
- DUSP1 (dual specificity phosphatase 1)
- DUSP10 (dual specificity phosphatase 10)
- ELOVL4 (ELOVL fatty acid elongase 4)
- ENOX1 (ecto-NOX disulfide-thiol exchanger 1)
- EPHB3 (EPH receptor B3)
- FABP4 (fatty acid binding protein 4)
- FEZ1 (fasciculation and elongation protein zeta 1)
- HERPUD1 (homocysteine inducible ER protein with ubiquitin like domain 1)
- HOXA1 (homeobox A1)
- IRF6 (interferon regulatory factor 6)
- KCNJ2 (potassium inwardly rectifying channel subfamily J member 2)
- KCNJ5 (potassium inwardly rectifying channel subfamily J member 5)
- KIF5C (kinesin family member 5C)
- LIFR (LIF receptor subunit alpha)
- LINC00312 (long independently transcribed non-coding RNA 312)
- LMCD1 (LIM and cysteine rich domains 1)
- MAK (male germ cell associated kinase)
- MAP2K3 (mitogen-activated protein kinase kinase 3)
- MAP3K13 (mitogen-activated protein kinase kinase kinase 13)
- MAPRE2 (microtubule associated protein RP/EB family member 2)
- MERTK (MER proto-oncogene, tyrosine kinase)
- MLF1 (myeloid leukemia factor 1)
- MLLT3 (MLLT3 super elongation complex subunit)
- MMP1 (matrix metallopeptidase 1)
- MMP3 (matrix metallopeptidase 3)
- NBEA (neurobeachin)
- NEAT1 (nuclear paraspeckle assembly transcript 1)
- NEDD9 (neural precursor cell expressed, developmentally down-regulated 9)
- NOL4 (nucleolar protein 4)
- NR4A2 (nuclear receptor subfamily 4 group A member 2)
- NR4A3 (nuclear receptor subfamily 4 group A member 3)
- OSR2 (odd-skipped related transciption factor 2)
- PCDH17 (protocadherin 17)
- PCDH9 (protocadherin 9)
- PDE4DIP (phosphodiesterase 4D interacting protein)
- PDGFRA (platelet derived growth factor receptor alpha)
- PELI2 (pellino E3 ubiquitin protein ligase family member 2)
- PLA2G4A (phospholipase A2 group IVA)
- PLPPR4 (phospholipid phosphatase related 4)
- PRKAR2B (protein kinase cAMP-dependent type II regulatory subunit beta)
- PTGER4 (prostaglandin E receptor 4)
- RAB11FIP1 (RAB11 family interacting protein 1)
- RAI2 (retinoic acid induced 2)
- RGL1 (ral guanine nucleotide dissociation stimulator like 1)
- RGS4 (regulator of G protein signaling 4)
- RND1 (Rho family GTPase 1)
- RPS6KA2 (ribosomal protein S6 kinase A2)
- SERPINI1 (serpin family I member 1)
- SH3GL3 (SH3 domain containing GRB2 like 3, endophilin A3)
- SHROOM2 (shroom family member 2)
- SIRT4 (sirtuin 4)
- SLC9A7 (solute carrier family 9 member A7)
- ST3GAL5 (ST3 beta-galactoside alpha-2,3-sialyltransferase 5)
- STC1 (stanniocalcin 1)
- STOM (stomatin)
- STON1 (stonin 1)
- SYNE3 (spectrin repeat containing nuclear envelope family member 3)
- SYT1 (synaptotagmin 1)
- SYT11 (synaptotagmin 11)
- TESK2 (testis associated actin remodelling kinase 2)
- TNFAIP3 (TNF alpha induced protein 3)
- TNIK (TRAF2 and NCK interacting kinase)
- TRIM36 (tripartite motif containing 36)
- TUBB2B (tubulin beta 2B class IIb)
- TUFT1 (tuftelin 1)
- VWA5A (von Willebrand factor A domain containing 5A)

Decreased expression (100):
ADNP AKAP8 AP5S1 APOL6 ARHGEF5 ARSJ BCAR3 BCL7A C9orf40 CABYR CASD1 CBR3 CBX8 CCNT1 CDT1 CLCF1 COG7 COIL CTDSP1 CUL1 CYREN DEPDC1 ERN2 FAAP24 FADD
FJX1 FOSL1 FOXA1 FST FSTL3 FZD8 GBX2 GRPR GTF2A1 HAS2 HMGA2 IFIT2 INHBB INPP5E KAT6B KDM4D KEAP1 KIRREL1 LIF LIME1 LMNB1 LPAR1 LRFN4 LRRC41 LY6G5C
MACROH2A2 MAP3K6 MEPCE MRPS2 MSL1 NINJ1 NR1H2 OR2F1 PARP4 PMM2 POGK PPRC1 PRB3 PRCC PXDC1 RIN2 RPRD2 SAYSD1 SERPINH1 SETD1B SH2D4A SIM2 SLC12A8 SLC61A1 SLITRK5
SMAGP SMPDL3A SMYD5 SRSF4 STBD1 SUV39H1 TARBP2 TFAP4 TGFB1I1 TLN1 TMEM39B TNFSF13 TRPM2 USP21 VEGFC WARS2 WNT7A XAB2 ZBED1 ZC3H4 ZNF165 ZNF692 ZNF787 ZNF804A ZSCAN31

Set: trichostatin A-4184
